PRKCE knockdown 96h HEPG2
Homo sapiens, Enrichr library L1000 Kinase and GPCR Perturbations

Set type: genes differentially expressed after knockdown, knockout, mutation or overexpression of the named gene
Resource: https://clue.io/

Up-regulated or higher (300):
ABCC8, ACKR2, ACOT11, ACTL7B, ACVR1B, ADAMTS7, ADARB2, ADCY10, ADGRF1, ADPRH, ADRA1A, AGFG2, AGGF1, AK1, ALPG, ANKRD26, ANKRD55, ANXA2P1, AP4S1, APBB3, APOL5, ATF7IP, ATP6V0A2, ATXN8OS, AVPR2,
BABAM2, BMP7, BRD7P3, C22orf31, C2CD2L, CACNA1G, CACNA1I, CACNG2, CAMKV, CAPN11, CASS4, CAV3, CCDC7, CCT8L2, CDC14A, CDKL3, CDKL5, CEMP1, CEP112, CFAP410, CFAP70, CFAP74, CHRNE, CLEC16A, CLPX,
CNNM1, COQ6, CPLANE2, CROCC, CRYZL1, CSNK1G1, CYP2U1, DCLK2, DDO, DDX49, DDX51, DENND6B, DESI1, DHX34, DHX57, DISC1, DLX4, DUS2, DYNC2LI1, DYRK1B, EDA, EEF1G, EIF2B3, ELAC1, EMC1,
ERAP1, ERP44, ESRRA, FAN1, FCF1, FGF18, FKBP6, FRS3, GABRA4, GAGE1, GALR1, GAS8-AS1, GGCX, GOLGA6A, GOSR1, GPR32, GPR75, GPX5, GRIK4, GRIK5, GRM1, GSTCD, GUCY2C, HADHA, HADHB,
HLCS, HNF4A, HR44, HRH4, HSD17B6, HSD3B2, HTR1B, HTR7, HTR7P1, HUNK, IBA57, ID2B, IFNA21, IFT38, IGSF9B, IL22, ITPK1, IVD, KAZN, KCNA10, KCNE2, KCNJ5, KCNK13, KDM4D, KIAA0509,
KIAA1654, KIF17, KIF24, KIR2DS4, KLF17P1, KLHL20, KLHL35, KRAS, L2HGDH, L3MBTL1, LFNG, LIM2, LOC441601, LOC729164, LPAR4, LY6G6E, MAP2K5, MBL1P, MBTPS1, MBTPS2, MCF2L-AS1, MGAT5, MLYCD, MN1, MOK,
MPPED1, MROH7, MTOR, MUSK, MYO3A, NCR1, NCR2, NENF, NFKBIE, NFS1, NGB, NKIRAS2, NPHP4, NPM1, NPY4R, NPY6RP, NR2C1, NRG2, NXF2, NYX, OCRL, OR1E1, OR1F2P, OR2H1, OR3A3,
OR7E19P, OSBP, OSBPL7, OTOF, PAK5, PAX7, PCDHGA9, PCNX2, PDCD1, PDHA2, PDX1, PHAF1, PIK3C3, PIK3R4, PIN4, PIWIL1, PIWIL2, PKD1L1-AS1, PLSCR2, PNPLA2, PPBPP2, PPP2R5D, PPP4R4, PROP1, PSG11,
PSG7, PSPN, PTCD2, PTPRJ, PVT1, RAB40A, RAPGEF1, RBP3, RFX3, RGS6, RHO, RIOK2, RNASEH2B, RNF6, RNF8, ROBO3, RPAP1, RPH3A, RPL21, RPL23A, RPL27, RPL28, RPL30, RPL32, RPL37,
RPL41, RPL7A, RPL9, RPLP1, RPP38, RPS10, RPS12, RPS14, RPS18, RPS23, RPS24, RPS28, RPS29, RPS2P45, RPS4X, RPSA, RPUSD2, RUNX2, S1PR2, SAP18, SARDH, SCAP, SDHB, SEC22A, SEMA4F,
SENP6, SETDB1, SHBG, SHCBP1L, SIGLEC7, SIRT5, SLC12A4, SLC22A13, SLC39A9, SP2, SPTBN4, STARD8, STRN, SUSD5, SYCP1, SYF2, TAAR2, TAS2R14, TAS2R3, TCP10L, TEX13A, THAP3, THNSL1, THRA, TMEM238L,
TMEM43, TMEM80, TMEM94, TNKS, TP63, TPT1, TRPV5, TSKS, TTC12, UBE3C, UNC5C, URB1, USP49, UTP25, VENTXP1, VPS13D, VWA7, VWA8, WSCD2, ZFAND3, ZFR2, ZNF197, ZNF287, ZNF839, ZSCAN32

Down-regulated or lower (300):
HDGFL3, TESPA1, GLRA3, ENTPD2, ERVMER34-1, CNOT9, PKD2L2, ICMT, CDY1, PSEN2, TRPC3, IDS, PPEF1, SAP30L, ZPR1P1, UBA6, GTF2A1, ADGRG1, AGPAT4, CD22, CLTC, RNF2, H4C13, LOC100131532, MTNR1B,
RO60, RRBP1, IKZF4, MRPS18C, PIK3R2, ZNF471, LOC1720, HUWE1, TLK1, TAS2R13, FSCN2, PTENP1, CSRP2, TTC9, ASB1, TNFSF18, CYP7B1, TMC7, KLHL23, FER1L4, SGTA, LOC100287483, SPTB, GPR50, DGKE,
XIAP, OR2S2, SS18, RCAN3, PRICKLE3, INTS15, BFSP2, RFPL1, IDI2-AS1, PEX5L, CRBN, TTLL5, ASL, ALDOAP2, BAP1, WRAP53, TAOK2, TUBA1C, CDK5R1, PCYT1B, ANKRD36BP2, CUX1, PFKFB2, ETV3, FZD4,
COQ2, RABIF, GUCY1B2, RASSF9, POLR2I, TLL2, RAD51B, F2RL3, KIAA0087, NOX3, P2RX2, RBL1, GFI1B, FOXD3, FAM174C, FAM13C, FAM204A, H3C7, CPLX2, ADRA1B, TEDAR, SUV39H2, PBRM1, ADAM5, ITSN2,
ARL2BP, SEC14L4, OLAH, ARAP2, KIF5C, BAZ1B, SCNN1D, YJU2, CNNM2, CDKN2D, DYRK1A, IGHV5-78, CDS2, APC, SMIM2, PYHIN1, STX2, ATP1B4, OSGIN2, RERGL, DIAPH2-AS1, FAM76A, ENTR1, GATA2, FOXD2,
TUBG2, FOXC2, SEC24D, NIN, PLXNA2, RRP1B, HCN2, FRMPD1, FTL, ZNF675, ZKSCAN5, ZFTA, CASQ1, ACTB, HTR6, VSX1, ZNF821, HNRNPA3P1, TCF3, ANGPT4, PCDHGA1, NRF1, ATP11A, ZNF174, TNIP2,
NAGLU, FAABTP, RAB30, IGF2R, H1-3, CDKL1, VN1R1, VIPR2, EMC3, MLL4, KCNV1, AMELX, MINDY2, PCF11, AP5S1, CACNB3, MYL6, ELOVL6, ZNF221, CD2BP2, SCNN1G, CHRNA6, SLC22A8, PRO2964, ELOA2,
EXTL3, FBXO21, TMOD2, WNT3, MTNR1A, FHL5, KATNIP, DAG1, H2BC14, BCAP29, RBM12B, APC2, SLC5A12, H4C4, PMCHL1, TRIB1, IVL, ATP2B3, JRK, OPRM1, NRDE2, DENND4C, ZNF142, PDGFB, GAN,
SETMAR, HROB, NEK1, CDKAL1, CACNB1, FGF8, CD58, S100A5, CEP97, HIC1, MZT2A, CTDSP1, RPAIN, NPY2R, HSPB1, SCN11A, PTGER3, ZDHHC8BP, BTBD7, IQSEC1, CCNK, NR2C2, TPD52L2, SLC5A2, PTBP1,
BEAN1, ZNF254, WNT8B, ADRB1, SUMO1, PACSIN3, LPGAT1, MAGEB4, DOCK6, TIMP1, SLC37A4, RRP7A, PCIF1, ZSCAN12, CHRNB4, DNM1, ASMT, HUS1, HSD17B14, TBC1D1, PUF60, FGF16, CHRNB3, HIF1A, USP2,
TRIM3, EWSR1, CCDC144A, GADD45GIP1, PMS2P4, BMP6, ROS1, RANBP10, ABCC5, FOXB1, VPS53, PPY2P, KALRN, MRPS11, DMC1, ZNF549, HOXB8, NDUFA5, DOHH, FZR1, ANKS1B, POLR2J4, NCAPH2, GCNT2, THOC5,
SOCS1, PCDHGA8, CNTN5, AFF1, ST8SIA2, KCNH1, CDH20, KCNG1, GPR31, SEPTIN7, RPS6, LOC57399, ADGB, HOXD9, SIKE1, PGP, DPY19L1, ASB8, RASSF8, PPIAL4A, PAX5, CMKLR1, SUMO2, ADAM19, CRYBA4
